CPC006 A375 24H-BRD-K86574132-48.0
Homo sapiens, Enrichr library LINCS L1000 Chem Pert

Set type: genes differentially expressed after treatment with a drug or compound
Resource: https://clue.io/

Up-regulated or higher (131):
CDC42EP1, ASRGL1, ADCY2, CBLL1, SPATA6, ARID5A, FUT1, CHN1, EPOR, ARG2, HDAC1, CCR3, SMC1A, BUB1, DECR2, ALG8, TCERG1, GCFC2, SMNDC1, PTK2B, CFH, PLS1, UNC93B1, HHLA1, AQP5,
ZWINT, EPB41L2, CCL25, DDX18, BTNL2, WASHC3, DNMT3L, APEH, C11ORF48, PMM2, SLC25A13, INF2, NOSIP, PLCE1, FOXRED2, COL8A2, JUN, AKR1C2, GREM2, HSPH1, CPD, BBLN, EMX1, CHRNA9, EPN2,
ANP32A, CCDC86, UBE2C, NOL7, EDA, ZSCAN32, DNAH9, STIMATE, GRID2, ALDOB, POLE2, CCDC144A, CHMP4A, PKP3, HCRTR2, GDI2, ALDH7A1, CDH3, FERRY3, GLUL, NR0B1, ADCYAP1, NR0B2, BICRAL, DAPK1,
ATP2A3, RNF34, INVS, ABR, MNAT1, HECW1, MVB12B, C2CD5, SYNGR3, ARHGEF3, DTX3, AP2S1, GUCY1B1, PAX4, C5, IGHM, DYNC2LI1, BCL2L14, AGPAT1, CPA4, CACNA1G, ITGB5, DMP1, THAP11, PSORS1C2,
TPM1, UBQLN2, PPARG, FBXL12, CNTN1, GPD2, CEP76, ERLIN1, NRIP1, ADH5, RRAGA, ACTG1, CDHR1, DRD2, OAT, LIMCH1, DCAF10, DTL, B4GALT4, PRKAG2, APOE, STXBP2, BRD3OS, ERBIN, DICER1,
MAIP1, HSD17B11, HLF, ZPBP, COL1A1, CEP83

Down-regulated or lower (179):
ACAD8, ACKR4, ACSBG1, ACTB, ACTR5, ADAM5, ADAP1, ADCY1, ADGRB3, ADGRE5, AHCYL2, AICDA, AKTIP, ALPL, ANKRD27, AP1S2, AP3S2, AP4S1, APAF1, APLNR, APOA1, APPBP2, ARHGAP33, ARHGDIB, ARHGEF40,
ARID1A, ARL1, ARMC8, ASAP3, ASB1, ASB8, ASPH, ATP5MG, ATP5MJ, ATP6V0A1, ATP8B4, ATRX, BBS4, BCKDHB, BCLAF1, BTN3A1, C22orf31, C2CD2, C6orf62, CACNB1, CACNG1, CADM4, CASP10, CCHCR1, CCL22,
CCZ1, CD47, CD6, CD69, CD84, CDC14B, CDC25A, CDH18, CDK10, CDKL5, CEACAM5, CENPA, CES3, CETP, CHIC2, CHRNA4, CIAPIN1, CIC, CLN3, CLTC, CNOT4, CNOT6, CNTLN, COL10A1, COL4A6,
COL5A1, COPB2, CREBL2, CRK, CRYBB1, CTSE, CYFIP2, CYLD, CYP2A7P1, DBI, DBN1, DEGS1, DENR, DNAJC1, DPYSL4, DUSP3, DYRK1B, EAF2, EBP, ECEL1, EHBP1, EIF4G1, ELMO1, EPHA4, ERG28,
FAM53B, FCAR, FDFT1, FGA, FGF18, FGFR1, FGFR3, FRAT2, FUBP1, FXYD3, GCAT, GFI1B, GHR, GINS2, GK, GML, GNAT1, GP2, GPAA1, GPATCH3, GPLD1, GPR25, GRK3, GTF2A1, GUCA2B,
H2AC6, H2AC8, H2BC5, HAUS7, HBB, HES1, HGF, HNRNPC, HNRNPH2, HNRNPL, HRH3, HROB, IFNA14, IGF1R, IRF5, ITGB5, KAT8, KCNA6, KIFBP, LOC440434, LOC440792, LRRC41, LSR, MTA1, MYL9,
NALF2, NENF, NGRN, OXCT1, P2RY2, PCM1, PGM1, PIERCE1, PIGB, PRR5, PRUNE1, RAC2, RADX, RLBP1, RPN1, SACK1E, SATB1, SHC1, SNHG20, SPOUT1, STAMBP, STAT5B, STK39, TFDP1, TGFBR2,
TIMM17B, TMCO1, TMEM131L, WASF3
